Organism: Homo sapiens
Source: Harmonizome dataset LINCS L1000 CMAP Signatures of Differentially Expressed Genes for Small Molecules
Set type: small molecule perturbation
Association: gene-small molecule associations by differential expression of gene following small molecule perturbation
Measurement: gene expression by L1000 assay

Increased expression (62):
- BAG2 (BAG cochaperone 2)
- ABCB6 (ATP binding cassette subfamily B member 6 (LAN blood group))
- TRIM16 (tripartite motif containing 16)
- NQO1 (NAD(P)H quinone dehydrogenase 1)
- SLC47A1 (solute carrier family 47 member 1)
- ALDH3A1 (aldehyde dehydrogenase 3 family member A1)
- FTL (ferritin light chain)
- DKK1 (dickkopf Wnt signaling pathway inhibitor 1)
- DUSP5 (dual specificity phosphatase 5)
- NAMPT (nicotinamide phosphoribosyltransferase)
- ABCC3 (ATP binding cassette subfamily C member 3)
- P4HA1 (prolyl 4-hydroxylase subunit alpha 1)
- G6PD (glucose-6-phosphate dehydrogenase)
- AK4 (adenylate kinase 4)
- SQSTM1 (sequestosome 1)
- MAP1B (microtubule associated protein 1B)
- AKR1B10 (aldo-keto reductase family 1 member B10)
- CYP4F3 (cytochrome P450 family 4 subfamily F member 3)
- CYP4F11 (cytochrome P450 family 4 subfamily F member 11)
- ADD3 (adducin 3)
- GPX2 (glutathione peroxidase 2)
- GCLM (glutamate-cysteine ligase modifier subunit)
- SLC7A11 (solute carrier family 7 member 11)
- SEL1L3 (SEL1L family member 3)
- ME1 (malic enzyme 1)
- SPART (spartin)
- BNIP3 (BCL2 interacting protein 3)
- ERP29 (endoplasmic reticulum protein 29)
- TKT (transketolase)
- HMGCS1 (3-hydroxy-3-methylglutaryl-CoA synthase 1)
- ABHD4 (abhydrolase domain containing 4, N-acyl phospholipase B)
- UGDH (UDP-glucose 6-dehydrogenase)
- TSKU (tsukushi, small leucine rich proteoglycan)
- CLU (clusterin)
- ABCC1 (ATP binding cassette subfamily C member 1 (ABCC1 blood group))
- PGLS (6-phosphogluconolactonase)
- LRP8 (LDL receptor related protein 8)
- KYNU (kynureninase)
- KDM3A (lysine demethylase 3A)
- SFN (stratifin)
- GPX3 (glutathione peroxidase 3)
- HMOX1 (heme oxygenase 1)
- ATP2B1 (ATPase plasma membrane Ca2+ transporting 1)
- CBR3 (carbonyl reductase 3)
- RIT1 (Ras like without CAAX 1)
- FTH1 (ferritin heavy chain 1)
- AKR1C1 (aldo-keto reductase family 1 member C1)
- BNIP3L (BCL2 interacting protein 3 like)
- GCLC (glutamate-cysteine ligase catalytic subunit)
- CES1 (carboxylesterase 1)
- AKR1C3 (aldo-keto reductase family 1 member C3)
- UCHL1 (ubiquitin C-terminal hydrolase L1)
- RAP1GAP (RAP1 GTPase activating protein)
- TALDO1 (transaldolase 1)
- CBR1 (carbonyl reductase 1)
- 1060P11.3
- PIR (pirin)
- ITGB5 (integrin subunit beta 5)
- S100P (S100 calcium binding protein P)
- TXNRD1 (thioredoxin reductase 1)
- PGD (phosphogluconate dehydrogenase)
- AKR1C2 (aldo-keto reductase family 1 member C2)

Decreased expression (63):
EPB41L4B, RAI14, HOXB7, IGL, CEACAM1, ZNF395, TNFSF10, LGR5, LGALS4, RFTN1, UBE2L6, PTGER3, IGHM, MECOM, SNX10, IGLJ3, STIP1, PRAME, HOXB6, SPON1, IGLV2-23, SCGB1D2, TPD52, DCN, JCHAIN,
VCAN, LAMP3, KCTD12, NCALD, HES1, TFF1, IGLV3-19, PON3, ESR1, TRIM2, FHL2, IER3, TACSTD2, CFTR, SPINK1, UGT2B15, TFPI2, IGKV1-5, KRT23, CA2, LOC100505650, SEMA3C, HSPA2, ENPP2, LUM,
MUC1, POSTN, UGT2B17, SLC5A3, ARHGDIB, SCGB2A1, HLA-DQA1, PKP2, ISOC1, COL3A1, HPGD, LOXL1, SYBU

Gene list: BRD-K48576794_-666_MCF7_24.0_h_10.0_um
